Organism: Homo sapiens
Source: Enrichr library Sciplex Drug Perturbation Signatures 2025
Set type: genes differentially expressed after treatment with a drug or compound
Resource: https://jaspar.elixir.no/

Up-regulated or higher (499):
NIBAN2 PRELID2 HUWE1 SPTBN1 POLG2 TARS2 CLSPN NBAS RALGAPB CMSS1 ARID2 NEK7 ERICH1 ABI1 TFB1M ARB2A RCOR1 SLC16A1 SLC38A6 ANKRD17 KNTC1 YES1 PCMT1 KIF21A AP3D1
TCN1 ABCB9 SNX13 EIF2AK4 DDX6 SNRPG SEC24A ATL2 PTH2R CDKAL1 KAZN PTER ABCB8 MRPS27 KYAT1 CEP95 MOSMO WNK1 RNF217 NUCKS1 PHTF2 ZCCHC7 SDCCAG8 PDLIM5 ETV5
RNFT2 PPP4R3A SCAF11 ELF2 CMBL SCFD2 IGF2BP3 UBE2G1 KRT8 KIAA0232 EEF2 SNRNP200 SASH1 KCNH2 TOB2 CPED1 QPRT GNAQ SNX4 MAP3K7 ANXA11 PRKDC ZNF282 TFDP2 MAN1A1
ITSN1 TUBGCP4 FOXN2 ZKSCAN1 MFSD8 STK40 THRB PIEZO1 MGA MYO9B GALNT15 NPM1 ADD1 STEAP1B NOL8 STXBP5 STK17B PICALM MED27 HAUS2 SLC25A16 NSMCE2 RAB6A PLEC WTAP
OSTF1 EVI5 RNF121 HERC4 EIF3K BANP EEPD1 TIAM2 VPS13B MAN2C1 AP2B1 GATAD2A TSG101 SLAIN2 GAPDH LARP4B CTCFL UQCRH TTC27 CHD4 BIRC6 USP48 ZRANB2 DCAF7 CHPT1
GOPC TAF1 ANKFY1 SLC25A13 SMYD2 UBAP1 MACROH2A1 MMAB BTBD9 MBOAT2 MAP3K3 CLEC16A SINHCAF SMG1 JUP GRB2 ZNF254 TPM3 HM13 DCUN1D5 MON2 PMS2 CCDC34 ANKRD26 ATG10
CHLSN KSR1 SMURF1 KDM6A SACK1A CHAF1A LSM14A PRR16 ATIC SSBP3 SDHB DCAF5 TCERG1 FYCO1 HDAC1 NPIPB4 CALN1 LMNB1 NUP153 LIN52 FCHSD2 ASXL2 XYLB UBE2K ZCCHC17
SERINC5 THUMPD2 ELOVL6 PCDH9 NAMPT CENPP GMPR UBR2 PI4KA PHF12 STIM1 BMAL2 NAP1L4 LIN54 GPR107 ALDH1A2 TYW1B POM121 ARID3B CREB5 SPTA1 POU2F1 DNAJC11 UAP1 RARS2
STK4 DYNC2I1 FANCC HAT1 CD81 CABIN1 TAOK3 ADGRV1 NAT10 FBXL4 OGA ZFAND6 THADA CDK13 ZFPM2 TMEM245 SUFU PCNA UBE4B SRPK1 KRT18 CRADD TMEM192 PLOD3 SNX6
DIDO1 RERE HDAC4 IMMP2L PRPF38B TRAPPC9 POLR1A IGF2BP1 USP37 SNAP29 WDHD1 AMFR LASP1 URB1 GALK2 SLC10A7 TMEM138 SMCHD1 HMGCS1 WDR37 ESCO1 SFPQ GPBP1L1 PTBP1 VKORC1L1
AP1G1 NPAT RRP7A AK6 LHFPL2 SF3B3 ATM AMBRA1 PTBP3 WDR59 TEC PPP1R12B ASCC3 DLGAP3 PDZD2 CREB3L2 NETO2 PSMB2 PARG LMBR1 RIOK3 PHIP INTS8 PKN1 STRN
C2CD3 GABRG3 HNRNPM SLC39A10 NDUFV3 MIOS MLXIP UBTF NCOA6 PITPNA RBM25 TSC22D1 PABPC1 NEDD4L BLMH PTGES3 NSD3 NKTR BMP2K PFKFB4 MCM3AP HSP90AA1 ST8SIA6 MAPK1 GDA
PRIM2 ANK1 TSPAN3 STON2 BRCA1 AP3B1 RSRP1 DHX15 UBE2H AEBP2 EZR GPC5 LIMS1 RB1 ARPC5L CSNK2A2 TMED4 BMPR2 USP8 TMEM41B RRM1 NECTIN2 SIK3 TRAK1 CTNNB1
TENM1 PPP1R2 OSBPL11 SND1 CAB39 RUNX1 WT1 H2BC15 NUCB2 AGAP3 SUSD1 SLC25A37 SPRED2 HERC2 CYTH3 SAP130 RAD51B GPATCH1 CSPP1 CHD1 LRIF1 MTA3 PTK2 NT5C2 IGBP1
FARS2 GMPS PEAK1 NUFIP2 MAD1L1 OSBPL3 ELOF1 EZH2 SLC30A9 CHFR OSBPL8 CNOT1 DLAT PRRC2B RSRC1 YME1L1 NASP PTP4A2 CRY1 CDC42BPB XPO6 UHMK1 GCN1 FAXDC2 ATP2B1
GPCPD1 GALNTL6 PPP2R5E TMEM161A PTPRA PPARGC1B RBM6 SLF1 USP14 ACVR1 FAM135A CNST BAZ1A FNIP1 RORA CASTOR2 GPATCH8 CUL3 RAB5A DENND5B TRIM37 HBG1 STT3B FBXO11 SEPTIN7
BTAF1 UBN2 E2F3 CELF1 RPS6 XPO5 GORASP2 COA1 NCOA2 TASP1 TRIM38 ANKIB1 SESN2 HPS5 MYSM1 STAT3 SLC39A11 ARID1B RC3H2 ARHGAP24 FER UBQLN1 NFIA BAIAP2L1 SEPTIN6
PRKAR2A ZNF518A RTN3 GPATCH2L ACER3 EMP3 SPAG9 MBNL1 WASL HIP1 NUBPL UNC13D AFF1 ASH1L H2AC6 CLCN3 DNAJC6 ZNRF1 KCNQ5 TMEM108 MARCHF8 TJP1 CLOCK ASAP1 GALNT6
RNF111 UBE2G2 MED13L ATRN MRPL13 NCOA1 RPLP1 RPN2 MDC1 MAP4K5 BICRAL ZNF609 LYZ DNM2 SRBD1 ABHD3 SECISBP2L CTNNAL1 LMAN1 FUBP1 RAPGEF2 IMMP1L PYDC1 TRIM44 USP45
GRB10 NEDD4 PHLPP1 EPC1 PDZD8 CEP290 RNF24 PRKCA HDGF RPTOR SOCS4 TRA2A SLC25A21 MIER1 SGMS1 CAMKMT RBBP5 MRPS35 EMC3 XKR3 SPAST NIPAL3 SSR2 CCDC12

Down-regulated or lower (500):
ARHGEF12, UEVLD, PTPRC, ZNF217, PANK2, PLIN3, SLC35G2, KIAA1328, FBXL13, PTCD3, SRSF4, GTPBP10, TRIP12, NCOA7, TNNT1, DDX56, CNKSR3, CYRIB, ZMYND8, CBL, AURKB, RANBP9, LRP8, UBE2D2, TUBB,
WWP1, RRAS2, UBR5, UBE2Z, ZRANB3, SRFBP1, GTF3C2, TRIM66, ABCB7, DCHS2, EIF4G1, KCTD20, DAPK1, NDFIP1, SRRM1, ADAM17, ZBTB20, TIMP1, SMAP2, SPRED1, RTN4, UQCC1, DIAPH1, ACTN4, ZNF367,
CCDC57, DMAC2L, MARCHF3, NUDC, BRWD1, RPL28, TMSB10, HSPA8, ROCK2, HDAC8, GINM1, PAN3, APPBP2, ADAMTS3, EHMT1, METTL8, MRTFB, PLCB1, MED13, RAD23A, EGLN1, RPS7, AKAP9, CFAP97, KHSRP,
RSL24D1, FAM178B, TMEM116, VWA8, GSK3B, FXYD5, PDIA6, GCC2, AGPAT4, PTBP2, RHAG, MAP4K4, ATF5, USP34, CENPE, ZFYVE28, SH2B3, ARID1A, STIL, CTNNA1, ZNF175, USP32, ANGPT1, RABL6, CNTRL,
TTC19, ASH2L, PHGDH, LARP4, ARHGAP15, MED15, BCAT1, SCARB1, FAM13B, SRSF10, SLC6A6, IGF2BP2, FANCI, ERI3, HS2ST1, JMJD1C, FLAD1, BRD4, KIDINS220, ABHD12, SRRM2, MIB1, PSMA1, BAZ2B, WAC,
BTBD1, CEP295, PSMD14, ZDHHC3, AHI1, ZMYM4, GFPT1, RPL35A, ZNF804A, CENPF, AHDC1, FBXW11, RPL15, TBC1D5, FBXO28, RPS3, LONP1, WASHC3, PNKP, BRD2, SRPK2, RNASE3, RUFY2, TACC3, DGCR2,
MDM2, KIF20B, SERPINB6, SNRPD2, MARK3, RPL30, AK8, KIAA0319L, EXOSC10, USP24, LARS1, SLTM, NDUFS4, MRTFA, FBXO22, MMS22L, RAB11FIP3, TENT2, R3HDM2, MTCL1, PHACTR4, BACH2, GNB1, IFT88, GDF15,
SPTLC2, RAB10, MARCHF7, BRAF, MKI67, BRCA2, TPR, JARID2, CUL5, ZNF346, CR1L, CDIN1, FLNA, ASPH, SMARCA4, LNPEP, SLC2A3, TMED10, GNPAT, CTDSPL, ATXN2, CUX1, KMT2C, KPNB1, KCTD11,
MAP3K5, ZC4H2, RHD, RPS6KC1, TRPM7, KLHL5, NPR2, PPIG, TMEM230, TSPAN5, EEF1D, CSTPP1, CDC27, NLK, RNF145, UBL4A, LRIG1, ZNF148, ZNF407, VAPA, SERBP1, RBBP8, CTPS1, FBXW7, VDAC1,
GSTP1, REST, ATP11C, EIF4G3, VTA1, RRP36, MAP3K2, SETD5, ESYT2, TET1, TAGLN2, FNBP4, CHD6, XRCC4, EXOC1, ELL, DOCK8, DDX17, HSPA5, G3BP1, ZFPM1, ACBD6, AGPAT3, BBX, RSL1D1,
NRIP1, CD151, TMC6, PBK, HSP90B1, TAF2, DSTYK, MFHAS1, DLG1, GBE1, ITGB1, ASPM, WWOX, PDCD11, MTX2, PPM1G, FNDC3B, EIF4EBP2, ZNF621, AIG1, SEC13, RPS23, STAT5B, SORT1, CCNY,
CALU, SLA2, PCM1, PLOD1, SSBP4, ELL2, KIF23, XRCC2, IPO9, UBE2D3, PUM3, LCLAT1, PRKCB, PPP1R13L, UBE4A, MOB1B, AGAP1, PNISR, GPS2, RPS21, KIF13A, DAND5, TRIR, GNAS, GAK,
RPL35, KANK2, KANSL1, PBRM1, RNF115, PSMD3, BLM, SQSTM1, COG5, LRP12, RPS24, CBFA2T3, RPL10A, TMEM181, PA2G4, CRLF3, SCAND3, PKN2, EXOC4, KDM2A, TCF7L2, SAMD4A, MAP1B, KIFC1, PACS1,
SLC25A17, NR2C2, SSU72, NNT, HERC1, STX2, ABL1, ZNF710, PRKX, BRIP1, SLC20A1, TRAPPC10, LRRC8B, PLEKHA5, KIF14, RAB11FIP1, HBG2, SBF2, AAK1, TMBIM6, MYO3B, ZNF791, NPEPPS, EPB41L2, TNKS,
MAML2, GMEB1, TNFRSF10A, SUPT3H, NBEAL1, UBAC2, SEMA4B, MTDH, TLK2, PPME1, ABCC5, KDM3B, FAM168B, CEP57, RFWD3, SLC38A1, PPP2R2D, CEP350, SMARCA2, RBBP4, ENO1, RAB8B, PLCL1, HNRNPU, PHKB,
SLCO2B1, SYNJ2, NR2F2, CS, HSPA9, ITPRIP, TET3, ADGRE5, PPP2R2A, FHIT, RPRD1A, UQCRC1, TRPC4AP, VIM, ST3GAL3, FBXO42, INTS7, YWHAB, MCM6, EIF1, RHOBTB3, IGF1R, ARFGEF1, SMYD3, GOLGA4,
BCOR, SLC7A5, PPP3CA, CCDC91, NIBAN1, SSRP1, GPHRA, RAPGEF1, FAM168A, MACC1, CKB, NFAT5, IQGAP1, RPLP2, ATP6V0A1, RFX3, AUH, CERS6, BUB1, PPARD, CPSF7, RPL7L1, CBFB, SAE1, CHKA,
PIBF1, GART, DBF4B, PPP2R5C, UBA2, MAN1A2, SRGAP2, TAF3, ST6GAL1, RPS8, HNRNPF, FKBP5, GIPC1, PRMT2, USP9X, ATAD3A, ZZZ3, SSBP2, PPIB, HLCS, CAMTA1, CEP85, XIAP, EVL, PNPT1,
PTPN7, TOP6BL, TMEM209, ARL15, VARS1, TRRAP, CDYL, MELK, P4HA1, CADM2, DNMT1, NF1, CTSC, BAG6, TUT4, TRMU, UBB, OSBPL6, BTBD2, PRRC2C, HNRNPA3, TPM4, TNFAIP8, SMARCAD1, HSP90AB1,
HIRA, MEIS2, MINDY2, HS3ST3A1, VCL, STMN1, ZFAND3, ZNF318, KLHL20, HSPG2, IGF2R, UBE2R2, IPO7, PRKCSH, MZT2B, NME7, RBM26, TFF1, ZNF638, LMAN2L, TNRC6B, ETNK1, PRMT3, DUS2, MTCL2

Gene set: K562 PREDNISONE 1ΜM 24H
